# ADCK3 knockdown 96h HA1E

Organism: Homo sapiens
Source: Enrichr library L1000 Kinase and GPCR Perturbations
Set type: genes differentially expressed after knockdown, knockout, mutation or overexpression of the named gene
Resource: https://clue.io/

Up-regulated or higher (300):
AAAS, ABO, ACHE, ADAM22, ADAMTS20, ADCY8, ADD2, ADGRF1, ADRA1A, AGFG2, AGR2, ALK, ALKBH4, ALPI, ANKRD36BP2, ANKS1B, AP3B2, AP3S2, AP4E1, APC2, APEX2, AQR, ARAF, ARID3A, ARNT,
ASCL2, ATXN7L1, BOK, BORCS8, C14ORF56, CACNA1G, CADM4, CCDC40, CDH15, CDH20, CDK10, CDKN2D, CEND1, CEP135, CHRNA4, CHRNB4, CHRNG, CIITA, CLCN1, CLCN2, CLDN14, CNNM4, COQ8A, CRYAA, CRYBA1,
CRYBB2P1, CRYGC, CT55, DBH, DCAKD, DCHS2, DDX27, DDX49, DELEC1, DGKE, DGKQ, DHODH, DOC2B, DPM2, DSTYK, DTNB, DUX4L8, DYRK1B, EDEM1, EEA1, ELP6, EPB42, EPCIP, EPM2A, ERC1,
EVI5, EXTL1, FAM163A, FAM86C1P, FEZ2, FGFR2, FKBP4, FLJ13224, FOXL1, FOXP3, FSCN2, GABRA3, GALR2, GARNL3, GART, GDAP2, GDNF, GIPR, GMEB2, GNL3LP1, GPATCH1, GPR162, GPR39, GPR45, GPR68,
GRIK2, GRM8, GRTP1, GUCY2C, GUK1, GYPE, H2AX, H2BC15, H3-4, H4C7, HABP4, HAND2, HCN2, HDAC6, HECTD3, HIF1AN, HLA-DRB4, HLA-DRB6, HNF4A, HOXD9, HS2ST1, IGHA1, IGLV6-57, ING4, ISG20L2,
JPH2, KCNQ4, KIDINS220, KIF22, KIF26B, KLF17P1, KMT2D, KPLCE, KXD1, LAMTOR2, LCAT, LCMT2, LFNG, LHX5, LIM2, LIN37, LMO1, LMTK2, LOC100134713, LOC100294145, LOC79999, LPAL2, LPCAT3, LRRN2, MAML3,
MCF2, MED22, METTL2B, MGAT3, MIF, MLL4, MLLT1, MON2, MRPS11, MTNR1B, MYBBP1A, MYO7B, NBR2, NDUFAF7, NEU2, NEUROG3, NFYA, NOS2, NPY2R, NR5A1, NRDE2, NRIP2, OR3A2, OR7A10, OSBP2,
OSBPL7, P2RX3, PAX1, PCDHA3, PCDHB17P, PDX1, PEX16, PFN1, PI4KB, PIK3R2, PITX3, PKD2L2, PLEKHA8P1, PLEKHH3, POFUT2, POLG, POLL, POLR2C, PPEF2, PPIL2, PPP2R5B, PQBP1, PRKDC, PROZ, PRSS53,
PTH, PTPRS, RAB40C, RAPSN, RASA3, REEP2, RFC1, RFXAP, RHBDL1, RHD, RORB, RPL23AP53, RPS28, RPS6KB2, RTF1, RXRB, S100A5, SAA3P, SACK1E, SCAND2P, SCAPER, SCN2B, SCNM1, SHH, SLC25A16,
SLC26A1, SLC5A2, SLC6A11, SLC6A2, SLC9A2, SMC1A, SMC3, SPIDR, SQOR, ST3GAL2, STEEP1, STK25, TAF4, TAF6L, TAT, TBX2, TECPR2, THRA, TLE6, TLX2, TMEM186, TMEM59L, TMPRSS6, TNNT2, TNPO2,
TOE1, TOP3B, TREH, TREM1, TRIM10, TSPO2, TTI2, TUBGCP5, TUSC2, UROD, USP34, USP49, VSX1, VWA7, WARS2, WDR25, WDR46, WIF1, WNT8B, WRNIP1, XIST, XYLB, YY2, ZBTB14, ZBTB6,
ZBTB7B, ZCCHC14, ZFPL1, ZHX3, ZIC4, ZNF10, ZNF227, ZNF234, ZNF384, ZNF41, ZNF442, ZNF460, ZNF471, ZNF493, ZNF556, ZNF571, ZNF576, ZNF638, ZNF668, ZNF696, ZNF79, ZNF813, ZSCAN16, ZSCAN32, ZSWIM1

Down-regulated or lower (300):
ABI2, ABL2, ACKR5, ACRV1, ACSBG2, ACSM1, ADAM20, ADAM5, ADPRH, AFF3, AKAP4, AMELY, AMHR2, ANAPC1, ANGPT4, ANKLE2, ANXA2P1, ARHGAP5, ARK2N, ARMC8, ARR3, ART1, ASMT, ATP4A, ATP8A2,
ATP9B, ATXN10, AURKC, BAG3, BAIAP2, BCORL1, BICRA, BMP10, BTG4, BTN2A3P, BTNL2, C11orf16, C1orf159, C5AR2, CACNA1E, CAMSAP1, CBL, CCKAR, CCL25, CCN1, CCN2, CCZ1, CDC14A, CDC73, CEP43,
CFAP74, CGGBP1, CLEC1A, CNGB3, CNNM1, COL4A1, CRYBB1, CTAGE9, CUL3, CYLC1, CYLC2, CYP2A7P1, CYRIB, DCAF1, DDAH1, DDX47, DHX34, DMWD, DNPEP, DOC2A, DUS2, DYRK1A, EP400, EPS15L1, ERBB3,
ERC2-IT1, ETV3, FN1, FOXE3, FOXJ2, FSHR, FSTL4, GABRR2, GAS2L1, GAS8-AS1, GCNT4, GH2, GHRHR, GIGYF2, GJA1, GJB4, GK2, GMEB1, GML, GNAS, GPR135, GPR32, GRIP1, GRIP2, GSN-AS1,
H2BC14, HCG26, HDC, HFE, HSPB1, HTR6, IFNA10, IFNA17, IFNA21, IFNA4, IFNA7, IKBKE, IKZF2, IL1RAPL2, INPP5E, INVS, ITSN2, KCNA2, KCNN1, KCNQ3, KIAA1654, KIR2DL1, KIR2DL2, KIR2DS1, KIR2DS3,
KISS1, KLF15, KLHL35, KRT33B, KRT38, KRT8, KSR1, LAT2, LILRA5, LIMS2, LINC00474, LINC03124, LMAN1L, LMF1, LMX1B, LRIT1, MACF1, MAFK, MAS1, MBD2, MBD5, MC2R, MC5R, MIER2, MPL,
MRTFA, MT4, MTERF4, MTMR3, MTMR8, MTNR1A, MVK, MYL12A, MYOZ3, NCR1, NGF, NHEJ1, NKX3-1, NLGN4Y, NOCT, NPAP1, NPY6RP, NR6A1, NSUN7, NUP85, NXN, OAZ3, ODAD2, ODF1, OPRM1,
OR10C1, OR12D3, OR1G1, OR2H1, OR2H2, OR2S2, OR5I1, OR6A2, OR7A5, OR7C1, OR7C2, OR7E156P, PDE1C, PDGFB, PDS5A, PISD, PKNOX2, PLAC4, PLCH1, POLQ, PPARD, PPP3CC, PRKN, PRKY, PRM1,
PRPS1L1, PRSS23, PRY, PSG1, PSG3, PTCH2, PTTG3P, PXDN, PYGL, PYHIN1, RAB3D, RARB, RBM19, RBM26, RBMS2, RBMXL2, RCOR3, RDH8, RFPL2, RFPL3, RFX2, RHBDD3, RLBP1, RND3, RNF185,
RPL18, RPL5, RPS6KA6, RRH, RSPH14, RSU1, RUNX2, SAP130, SCN10A, SCUBE3, SELP, SEMA4F, SEMA7A, SH3GL3, SIGLEC7, SIRPB1, SIRT6, SLC22A2, SLC30A3, SLC35F6, SLC5A5, SLC5A7, SLC66A1, SMARCAL1, SMG6,
SMURF1, SNX29, SP4, SPTLC2, ST7L, ST8SIA2, STAG1, STX12, SYDE1, SYPL1, TAAR5, TBL1Y, TBL2, TBX19, TCF12, TEC, THRB, THTPA, TIMELESS, TM9SF1, TNNI3K, TPM2, TPM4, TPT1P8, TRD,
TRIM46, TRIM62, TRIT1, TRMO, TTC21B, TTTY14, TUBB6, ULBP1, ULK2, UTY, VCL, VIM, VPS13A, WDTC1, WSCD2, WWC2, XPO4, ZFY, ZMYM3, ZNF143, ZNF197, ZNF236, ZNF280A, ZNF280B, ZNF821
